Organism: Homo sapiens
Source: Enrichr library LINCS L1000 Chem Pert Consensus Sigs
Set type: genes differentially expressed after treatment with a drug or compound
Resource: https://maayanlab.cloud/sigcom-lincs/#/Download

Up-regulated or higher (248):
A2M, ABCA2, ABCB1, ACKR3, ACSM3, ACYP2, ADD3, ADH1B, ADH1C, ADIPOQ, AFP, AGT, AGTR1, AHSG, AKAP12, AKAP7, AKR1C1, AKR1C2, ALB, AMBP, AMPH, AOC1, APOA1, APOA2, APOB,
APOBEC3B, APOD, APOH, AQP3, AREG, ARG1, ARHGEF9, ASPN, ATF1, ATP1A2, ATP1B3, ATP2A3, ATP5F1D, AZU1, BARD1, BCL11B, BEX1, BIRC5, BMP2, BPI, C1R, C1S, C3, C4BPA, CA12,
CACNA2D2, CADM1, CCNB2, CDC20, CDC25B, CDHR1, CDK6, CEACAM1, CEACAM5, CEACAM7, CEACAM8, CETN3, CFB, CFI, CFTR, CHCHD7, CHODL, CHRDL1, CLCA1, CLEC3B, COCH, COL18A1, COQ8A, COX5B, CP,
CRLF1, CTDSPL, CXCL1, CXCL12, CXCL14, CYBA, CYCS, CYFIP2, CYTL1, DACH1, DBN1, DCLK1, DEFA4, DKK1, DKK3, DLD, DLK1, DNAJC12, EIF5B, ELN, ELOVL2, EPCAM, EPHX1, FABP1, FABP5,
FBLN2, FBXO11, FBXO2, FEZ1, FGFR3, FRZB, FUS, G0S2, G3BP1, GLUL, GNB1, GPM6B, GPX3, GRIA2, GSTT1, HAMP, HBB, HBD, HIGD1A, HMGN5, HMMR, HSD17B2, ID1, IDH2, IFI6,
IFITM1, IGF1, IGFBP1, IGFBP5, IGFBP6, IL17RB, INAVA, ISG15, ISOC2, ITGAE, ITIH2, JAG1, KRAS, KRT20, KRT23, LBP, LEFTY1, LGALS3BP, LGALS4, LMO3, LTF, LYVE1, MAB21L2, MAFB, MCOLN1,
MEP1A, METRN, MFAP5, MGLL, MPC2, MRPS16, MSX1, MT1E, MT1F, MUC13, MXD4, MYO7A, NDRG2, NFASC, NHERF1, NPY1R, NT5E, NUCKS1, OLFM1, OLFM4, OPHN1, PAH, PAX5, PBLD, PCNA,
PCSK1, PCSK6, PDCD4, PDE3B, PDE4A, PDE9A, PER2, PIK3R1, PLEKHB1, PLK1, PLTP, PNKP, POU2AF1, PPBP, PRKACB, PRKAR1A, PRTN3, PSMD10, PTCH1, PTPRN2, PVALB, QPRT, RAB40B, RAD23B, RBP1,
RBP4, RELN, RET, RNASE1, RPS4Y1, SCAND1, SCD5, SCG5, SCRG1, SDC2, SEC24A, SEC62, SELENOP, SERPINB2, SLA, SLC26A2, SLC26A3, SLC37A4, SORBS1, SPARC, SPINK1, SPTSSA, STK39, SYBU, SYT1,
TAC1, TAF15, TAGLN, TECR, TENT5A, TFF3, TFPI, THBS1, TIMP3, TLE1, TMEM176A, TMT1A, TNIP1, TRIM14, TSNAX, TUBA4A, TXNDC9, UGT2A3, UGT2B17, USP22, WDR82, WFDC1, ZNF423

Down-regulated or lower (247):
GRB7, CYFIP1, EZR, GREM1, ALCAM, SLC12A8, BLVRB, RPS6KA2, FMO2, TDO2, RPL10, YPEL5, TACSTD2, TEAD1, APBB2, LHFPL2, MYRF, MMP12, SH3BP4, EPAS1, ALDH2, NPIPB3, SPINT1, ABHD4, SLC7A7,
MAP3K5, SQSTM1, EPHA3, CALCOCO2, CBS, CDC42BPB, OPN3, ASNS, TMEM147, MDFIC, CAPG, PKD2, VIM, KRT7, PLXNA1, PPOX, YBX3, SELL, UBE3B, CLDND1, WLS, PPP3CA, RALB, CD55, LDOC1,
SLC1A5, GAS1, CSTA, TPM4, PLAT, AKR1A1, SCPEP1, FRY, PAPSS2, CHN1, IRF1, PPP1R15A, CORO1C, WWTR1, CAV2, MYOF, FSD1, ANXA1, MAP7, LAMP3, HSD17B10, CITED2, CD200, CD9, S100A10,
AMOTL2, BCAT1, BDNF, ID4, NCF2, KIT, HSD17B4, GBP2, WASHC4, COPB2, MID1IP1, PRKD1, P3H2, TMEM255A, TPD52L1, JCAD, TRIB2, SRGN, SHC1, CDC16, DUSP10, MLPH, LTA4H, PFKP, CNN3,
SVIL, EDNRA, LARP6, CD164, CHST11, CD83, CAPN2, SGK1, HDHD5, FBP1, GMPR, PDZK1IP1, RAI14, JUNB, ADAM10, TLR7, CST6, TGM2, PIK3CA, CDCA4, ATXN1, ZNF395, ATP6V1D, BMPR2, SORD,
ARG2, ICAM1, CSRP2, ANOS1, HMOX1, DSE, NAV3, NID2, METTL3, SRC, CSGALNACT1, PAWR, CDH11, DDX17, PLXNB2, GALC, SLC7A11, NEBL, AKAP9, HEXB, PEPD, PEA15, CXCL10, WNT5A, LTBP2,
GDF15, KCTD12, GADD45B, JAK2, TENT4A, CD48, CHAC1, TNFAIP2, PLEK2, AMIGO2, PI4KA, TFAP2C, SGMS1, CDC42EP3, RAB11FIP1, PPP4R3A, GSTP1, HS3ST1, CTNND1, TIMM22, PHKB, MAGEA6, NUPR1, HLA-DQB1, POPDC3,
CSF2RB, PLAAT3, TNFSF10, ADGRL2, ALOX5, MFN1, NFKB2, NUP85, TM4SF1, OSMR, CASK, DDX3X, BNC2, TNFRSF11B, IFI16, SLC38A2, KCNN4, PAN2, DUSP5, BHLHE41, ANXA5, SLC25A36, HSPA4L, SLC38A1, ATF4,
MXI1, CD58, DOCK9, RFNG, MAGEA4, PDE4B, ZDHHC6, LCP1, TAL1, IER5, KDM6A, TFRC, DOCK10, USP15, AP1S2, TFEC, PCGF2, HSPB8, ITPR1, HSPA6, TTC17, WWC2, DIO2, ELOVL5, DRC9,
KRT81, SEMA3C, BACE2, FHOD3, TPST2, DPYD, CLIP1, SLC34A2, INHBB, SIK1, IL15, GATA6, SULF1, CXCL9, MID1, TMSB15A, CLEC4A, FOXN3, PSAP, PALLD, CCNL1, PPFIBP1

Gene list: SA-423862
